CPC019 HT29 6H-BRD-K96076993-10.0
Homo sapiens, Enrichr library LINCS L1000 Chem Pert

Set type: genes differentially expressed after treatment with a drug or compound
Resource: https://clue.io/

Up-regulated or higher (124):
- PLXDC1 (plexin domain containing 1)
- AK2 (adenylate kinase 2)
- HMX1 (H6 family homeobox 1)
- DTL (denticleless E3 ubiquitin protein ligase adapter)
- HEMK1 (HemK methyltransferase 1, mitochondrial release factors N(5)-glutamine)
- DICER1 (dicer 1, ribonuclease III)
- BATF (basic leucine zipper ATF-like transcription factor)
- IL17RC (interleukin 17 receptor C)
- FSCN1 (fascin actin-bundling protein 1)
- PPP1R14B (protein phosphatase 1 regulatory inhibitor subunit 14B)
- EPOR (erythropoietin receptor)
- FAM131B (family with sequence similarity 131 member B)
- DSG2 (desmoglein 2)
- CD244 (CD244 molecule)
- EZH1 (enhancer of zeste 1 polycomb repressive complex 2 subunit)
- HSPH1 (heat shock protein family H (Hsp110) member 1)
- DERA (deoxyribose-phosphate aldolase)
- CST8 (cystatin 8)
- FOXC2 (forkhead box C2)
- ICAM3 (intercellular adhesion molecule 3)
- RFPL2 (ret finger protein like 2)
- ADRA2A (adrenoceptor alpha 2A)
- PHKB (phosphorylase kinase regulatory subunit beta)
- RHOV (ras homolog family member V)
- CCR3 (C-C motif chemokine receptor 3)
- HIGD1B (HIG1 hypoxia inducible domain family member 1B)
- ADAM20 (ADAM metallopeptidase domain 20)
- ERLIN1 (ER lipid raft associated 1)
- CCHCR1 (coiled-coil alpha-helical rod protein 1)
- REEP4 (receptor accessory protein 4)
- PLP1 (proteolipid protein 1)
- NOS3 (nitric oxide synthase 3)
- RPA1 (replication protein A1)
- CCR9 (C-C motif chemokine receptor 9)
- HNRNPA3 (heterogeneous nuclear ribonucleoprotein A3)
- DDX18 (DEAD-box helicase 18)
- PPFIBP2 (PPFIB scaffold protein 2)
- KLHL21 (kelch like family member 21)
- DNTTIP2 (deoxynucleotidyltransferase terminal interacting protein 2)
- GPR22 (G protein-coupled receptor 22)
- APOE (apolipoprotein E)
- FBXL12 (F-box and leucine rich repeat protein 12)
- NUSAP1 (nucleolar and spindle associated protein 1)
- SH3BP5 (SH3 domain binding protein 5)
- ADAM10 (ADAM metallopeptidase domain 10)
- C5 (complement C5)
- DDX23 (DEAD-box helicase 23)
- EGFR (epidermal growth factor receptor)
- APPBP2 (amyloid beta precursor protein binding protein 2)
- HAUS5 (HAUS augmin like complex subunit 5)
- SORBS3 (sorbin and SH3 domain containing 3)
- DPM2 (dolichyl-phosphate mannosyltransferase subunit 2, regulatory)
- HLTF (helicase like transcription factor)
- CCDC144A (coiled-coil domain containing 144A)
- PHGDH (phosphoglycerate dehydrogenase)
- ASRGL1 (asparaginase and isoaspartyl peptidase 1)
- EVI5 (ecotropic viral integration site 5)
- PMM2 (phosphomannomutase 2)
- DCTD (dCMP deaminase)
- HAX1 (HCLS1 associated protein X-1)
- ZNF586 (zinc finger protein 586)
- SLC22A1 (solute carrier family 22 member 1)
- CTBP1 (C-terminal binding protein 1)
- NPEPL1 (aminopeptidase like 1)
- SLC30A10 (solute carrier family 30 member 10)
- RFX1 (regulatory factor X1)
- CASP6 (caspase 6)
- PPIL2 (peptidylprolyl isomerase like 2)
- ALDH1A3 (aldehyde dehydrogenase 1 family member A3)
- DUSP5 (dual specificity phosphatase 5)
- EDA2R (ectodysplasin A2 receptor)
- CEP72 (centrosomal protein 72)
- MPC2 (mitochondrial pyruvate carrier 2)
- IGHM (immunoglobulin heavy constant mu)
- ICOS (inducible T cell costimulator)
- CAPN10 (calpain 10)
- AKAP9 (A-kinase anchoring protein 9)
- AMZ2 (archaelysin family metallopeptidase 2)
- HIGD2A (HIG1 hypoxia inducible domain family member 2A)
- HDGFL3 (HDGF like 3)
- AIRIM (AFG2 interacting ribosome maturation factor)
- CACNA1B (calcium voltage-gated channel subunit alpha1 B)
- FBL (fibrillarin rRNA 2'-O-methyltransferase)
- BTN3A3 (butyrophilin subfamily 3 member A3)
- PLS1 (plastin 1)
- ABR (ABR activator of RhoGEF and GTPase)
- POLG2 (DNA polymerase gamma 2, accessory subunit)
- HSP90B1 (heat shock protein 90 beta family member 1)
- CLDN7 (claudin 7)
- RPL18 (ribosomal protein L18)
- GABRB3 (gamma-aminobutyric acid type A receptor subunit beta3)
- PKLR (pyruvate kinase L/R)
- CHMP1B (charged multivesicular body protein 1B)
- CLN8 (CLN8 transmembrane ER and ERGIC protein)
- EIF1AX (eukaryotic translation initiation factor 1A X-linked)
- SSTR3 (somatostatin receptor 3)
- SIKE1 (suppressor of IKBKE 1)
- F11R (F11 receptor)
- NOC2L (NOC2 like nucleolar associated transcriptional repressor)
- RGS5 (regulator of G protein signaling 5)
- PRCP (prolylcarboxypeptidase)
- C11orf71 (chromosome 11 open reading frame 71)
- CDHR1 (cadherin related family member 1)
- POLD4 (DNA polymerase delta 4, accessory subunit)
- ADRA2B (adrenoceptor alpha 2B)
- SLC27A3 (solute carrier family 27 member 3)
- CYP2J2 (cytochrome P450 family 2 subfamily J member 2)
- PODXL (podocalyxin like)
- JPT2 (Jupiter microtubule associated homolog 2)
- ADH5 (alcohol dehydrogenase 5 (class III), chi polypeptide)
- SLC3A2 (solute carrier family 3 member 2)
- SOX11 (SRY-box transcription factor 11)
- HLF (HLF transcription factor, PAR bZIP family member)
- CCDC59 (coiled-coil domain containing 59)
- SPACA9 (sperm acrosome associated 9)
- HEBP1 (heme binding protein 1)
- HBB (hemoglobin subunit beta)
- JUN (Jun proto-oncogene, AP-1 transcription factor subunit)
- HIRA (histone cell cycle regulator)
- ITPR1 (inositol 1,4,5-trisphosphate receptor type 1)
- CD40 (CD40 molecule)
- NOX4 (NADPH oxidase 4)
- CALU (calumenin)
- PLXNA1 (plexin A1)

Down-regulated or lower (24):
ACOT7 PUM2 H2AC8 PRMT8 ELP5 DKC1 NRIP3 DEGS1 NAV2 LPGAT1 DHRS2 APRT NIPSNAP1 KIF14 AUH COX7A2 IL6 ITGBL1 EGFR ASB1 ANK2 IGHM ITCH ARL1
